Silenced gene: HSFY1
Species: Homo sapiens
Database: CM4AI KOLF21J CRISPRi Gene Perturbation Atlas, Harmonizome

Up-regulated genes (211):
PRKCQ PAK1 DQX1 CCDC9B HELZ2 SLC35B4 CHI3L1 SPIDR FUT5 IDH3A MYEOV APOBEC3F PHOX2A SLC7A4 CHI3L2 OCIAD2 ZNF80 CSTL1 OSGIN1 OLIG2 MANSC4 LRRC31 TMEM204 OOSP3 ASCL3
TRAPPC2 GH1 AGR3 EGR3 SPRR2F BTNL9 NUTM2G RAB19 LORICRIN BTLA PDYN ICAM2 ZNF800 FGR CIMAP1B ART4 RAX MYL12B SYTL3 HLF NPIPA5 SHISA5 DENND5A RGS21 ASB15
RAD9B MB21D2 APOA2 ARHGAP8 MYO1F CYBC1 BTNL2 CTXND1 SNU13 IRX4 TRIML1 TMEM31 GNG5B OXER1 ASGR2 LY6H MAEL ROPN1 SCN10A TMEM272 ABHD1 UVRAG TMEM132D RASA4 ANGPTL6
PPM1M MEIKIN MIEF2 SMYD1 INHBB ADAMTSL5 TM6SF1 KLK4 TCHH CNDP1 MTFR1 PLSCR5 RRH ERVV-1 FBXO39 TF TASOR2 C1orf146 SIX2 F2 GOLGA6A CD274 GCM2 MILR1 VN1R1
TMEM150B UPK3A MSX2 CPA2 TFAP2A GIT1 TREM2 DNAAF8 SCT CRHR1 GABPB1 LGALS2 SETSIP PDE6C PDE7B KCNK3 SMPDL3A NPC1 PSORS1C1 GAST CD86 BNC1 CGB7 ZNF282 RAET1E
HYAL3 ATP6V1C1 GALNT15 FSHR TTC22 SEMA3F IL31RA UPK3BL2 PLA2G5 F7 HS3ST6 ACR OR1R1 ZNF627 MYOC GPX2 PTP4A1 PDILT UBQLNL ZFP28 PMM2 TXNDC8 IFI16 UMODL1 CLEC9A
PGLYRP2 NKX2-4 TMEM86A PCDHGA7 GJD4 BSX CEP295NL AGRN MAP2K5 SMTNL1 SS18 CIDEC TAF7L RIBC2 SLC75A1 MYOM2 TPPP3 BIRC3 IGIP XAB2 ADGRE3 GNB1L BMI1 KCNK10 OR1C1
CSN1S1 UGT2B4 OR3A1 ZC3H11B ZNF703 PRR15L PTPN7 RHCG KEAP1 NR4A3 SDSL TTC16 SPDYE9 KRTAP11-1 SLC6A20 TSPAN1 DMRT2 KCNK4 ATP6V0D2 SLC25A34 VNN1 COQ2 KCNJ16 ABCD2 OR10A2
RBMXL2 TPTE ERLN C5AR2 GAS2L2 TEX48 A3GALT2 MRPL40 EPM2AIP1 DUSP10 TPSD1
